# NR1H3 knockdown 96h MCF7

Organism: Homo sapiens
Source: Enrichr library L1000 Kinase and GPCR Perturbations
Set type: genes differentially expressed after knockdown, knockout, mutation or overexpression of the named gene
Resource: https://clue.io/

Up-regulated or higher (300):
AANAT, ABCD1, ABITRAM, ACACB, ACP1, ACTL7A, ACTL7B, ADARB2, ADGRF1, ADIPOQ, ADIPOR1, AGPAT4, ALDOC, ALG13, AMBRA1, APOO, ASAH1, ASCC3, ASCL3, ASH1L, ATP6AP2, ATXN7L1, B9D2, BAG2, BCORL1,
BEST1, BHLHE40, BICRAL, BMP6, BPI, BTN2A3P, C1R, C6orf15, CA5BP1, CABP2, CACNA1A, CAMKMT, CASP8, CBR1, CCAR2, CCDC70, CCDC90B, CCL23, CCNA1, CCZ1, CD3G, CD82, CDH7, CDX4, CEACAM8,
CEP152, CEP164, CEP43, CFAP74, CGREF1, CHD1L, CHRD, CHRM3, CLDN14, CLEC3B, CNTFR, COL11A2, COPS2, COPS3, CPSF1, CPT1A, CRYBG2, CRYZ, CSF2RA, CST8, CTAG2, CYP20A1, CYP2C9, DDX10, DDX49,
DGUOK, DNAJA2, DNAJC12, DPY19L1P1, DTNB, DUX4L8, DYNLT3, ECEL1, EED, EFR3B, EIF2B5, EIF3M, EML3, EPM2A, ERCC2, ESRRG, FAIM, FAT2, FETUB, FEZ2, FGF21, FGF8, FLCN, FNDC4, FOSL2,
FOXD2, FOXD3, FPGT, GALR2, GCHFR, GGCX, GGTLC2, GJD2, GLP1R, GMPPA, GNRH2, GPATCH8, GPR27, GPR68, GRIN2D, GSTM5, H1-5, H2AC18, H2BC12L, H2BC6, H4C7, HAP1, HCG9, HK2, HMGN5,
HNF4A, HNRNPUL2, HOXA5, HOXA6, HOXB9, ICAM3, IGFALS, IL17RC, INSIG1, IRGC, IZUMO4, KCNH1, KCNH4, KCNQ1DN, KCNQ4, KHK, KIR2DL3, KLHL35, KPNA2, KRT8P12, LAMA1, LCN1, LENEP, LGALS13, LINC03124,
LMX1B, LOC100130741, LOC100131532, LOC100499177, LOC100506168, LOC100507424, LOC155060, LOC440792, LRCH1, LRRTM2, MACF1, MADD, MAFK, MAMLD1, MAP3K19, MAP4K5, MARCHF5, MASP2, MCOLN1, MEF2D, MEX3D, MIA, MICALL2, MOSPD2, MPHOSPH9,
MRNIP, MRPL44, MRPL58, MRTFA, MT4, MTG1, MTHFR, MTHFSD, MXD1, MYLK, MYRF, NAA11, NAPG, NCOR1, NIT2, NKAIN1, NOS1, NPY2R, NR3C1, NRXN1, NUP160, NUP205, OCEL1, OGDHL, OMD,
OPA3, OR1A1, OR2F1, OXA1L, OXT, P2RX3, PACSIN3, PAQR6, PC, PCDHA5, PDHX, PI4K2A, PIK3C3, PLAC4, POLR3G, POM121L2, PPP2R5A, PPY2P, PRKCZ, PSMB4, PTPA, QSER1, RASA3, RBKS, RBM28,
RBP3, RHOBTB2, RNF113A, RPIA, RPL23, RPL7, RPLP0, RPS2P45, RS1, RTCA, RUNX2, S1PR2, SAFB, SCNN1D, SEC23B, SENP2, SETD4, SHMT2, SIRPB1, SIRPG, SLC18A3, SLC26A1, SLC38A12, SLC39A6, SLC50A1,
SLC6A11, SLC6A7, SMIM14, SNX2, SOCS3, SOX1, SSTR5, STN1, SUSD6, TAF1D, TBX10, TECTA, THAP3, THAP4, TIAM2, TNFRSF14, TNXB, TOGARAM1, TOMM22, TONSL, TOPBP1, TRMT13, TSPAN15, TTTY14, TXNRD1,
TYRO3, UAP1, UBL4A, UTY, VAMP4, VPS33B, VPS53, WDR25, WDR44, WRNIP1, WSCD2, XYLB, YIPF2, ZBTB14, ZBTB7B, ZC3H7B, ZFAND6, ZHX3, ZIM2, ZNF224, ZNF335, ZNF35, ZNF839, ZW10, ZXDC

Down-regulated or lower (300):
ABO, ADH5, ADRA1A, ADRA2C, ADRM1, AFF2, AGFG1, AIPL1, ALDOB, AMELX, AMPD3, ANKRD34C, ANKRD53, AP1S1, APEX1, AQP9, ARPIN, ASIC4, ATG9A, B3GNT3, BMP15, BMP2K, BPNT1, C13ORF41, C8A,
CADM4, CADPS, CANT1, CAPN10, CARS1, CCDC28B, CCNB1IP1, CCNJ, CCT7, CDH20, CDH8, CDKN2B, CENPB, CEP72, CER1, CHMP4A, CHRNB3, CNOT2, CNTN1, COL4A3, CPS1-IT1, CRISP1, CRYBA1, CSH2, CSK,
CSNK1D, CTAGE11P, CTDSP1, CTDSPL, CUL3, CXADR, CYP2B6, CYP2U1, CYTH3, DACH1, DDX31, DDX4, DEFA6, DEFB126, DIAPH2-AS1, DIPK2B, DLD, DLK2, DNAJC4, DNAJC8, DRG1, E2F4, EEF1A1, EFS, EIF4G1,
ELF4, ELOA2, EMC1, EOGT, EPPIN, ESD, ESS2, ETV2, F10, FABP2, FAM186A, FBXO40, FGF5, FHL3, FLJ11710, FOXE3, FSHB, GABRA4, GAD2, GAS8-AS1, GDF3, GINS1, GNL1, GNL3LP1, GP1BB,
GP6, GPATCH2L, GPR135, GRIN2B, GRM5, GRM7, GSC2, HDAC7, HERC3, HGH1, HIC1, HMGXB3, HOMER2, HTR6, HYDIN, IARS2, IBA57, IFNA10, IFNA14, IFNA4, IFNA7, IGLL1, IGSF9B, IL3, IL4,
INPP5E, ISCA1, ITGB1BP2, ITIH4, KCMF1, KCNAB1, KCNJ10, KCNJ9, KERA, KIR3DS1, KLHL18, KMT2D, KPNA3, KRAS, KRT35, KRTAP2-4, KRTAP4-7, L1CAM, LINC00574, LOC100130354, LOC441601, LOC647070, LRRC75B, LRRFIP2, MAGEB1,
MAGEB3, MAML3, MAP3K3, MAP3K8, MAP7D3, MCF2, MCHR1, MCM3AP, ME3, MEG3, MKS1, MMD, MMP16, MPP3, MTA1, MTMR8, MYBPC2, MYO3A, N4BP2L2-IT2, NCAM2, NDUFS2, NECTIN3, NEUROG2, NF1, NIN,
NIPBL, NOP14-AS1, NPR1, NSUN7, NTNG1, NUFIP1, NXPH3, NYNRIN, OPN1SW, OR11A1, OR6A2, OR7E156P, OSBP2, OXSR1, P2RX6, P2RY4, PADI2, PAX2, PCBP2, PCDHB17P, PCDHGA11, PDE9A, PDGFB, PDXDC1, PGF,
PGM5, PHLPP1, PHLPP2, PHOX2B, PIGQ, PIP5K1B, PLLP, PNLIP, POU4F3, PPIL2, PPP1R14D, PPP1R16B, PRKCD, PRO2012, PRSS1, PURG, R3HCC1, RAB4B, RAC1, RASAL2, RAVER2, RBM6, RFX3, RGP1, RHBDL1,
RND3, RNF41, RPGRIP1, RPL13, RPL3, RPS10, RPS18, RPS6KA4, RTF2, RXYLT1, SARDH, SCIN, SEMA3C, SETD5, SGCB, SHPK, SIGLEC5, SIGLEC9, SLC10A3, SLC13A1, SLC17A4, SLC19A4P, SLC22A2, SLC25A17, SLC25A38,
SLC38A1, SLC4A8, SLC9A7, SMIM2, SMR3A, SNU13, SORCS3, SOS2, SRD5A1, STEAP4, STK25, SUPT6H, SUSD5, SYN3, TAAR2, TBC1D17, TBC1D8, TBR1, TCP10L3, TEX12, TFF1, THRB, TIPRL, TLE1, TLK2,
TMED1, TMEM204, TMLHE, TMSB15A, TNFRSF11A, TOX, TPI1, TRAF2, TRAV8-3, TTBK2, TXNRD2, UBA1, ULK4, USP29, USP49, USP53, UTP3, WDR45B, ZMYM4, ZNF157, ZNF234, ZNF324, ZNF484, ZNF696, ZNF780B
